Organism: Homo sapiens
Source: Enrichr library Disease Perturbations from GEO
Set type: genes differentially expressed in disease samples or models against controls
Resource: http://www.ncbi.nlm.nih.gov/geo/

Up-regulated or higher (287):
SRSF6 ARPC2 MAP2 CBX3 USP11 ATP5PB NCAN RAN FAM107A APOE CYFIP1 ZBTB20 APOC1 C6orf62 COX20 PNMA1 NPM1 SOX6 CDK2AP1 TMT1A LHFPL3 GTF3C6 MLLT11 BTF3 GPX1
SLC1A4 GGTA1P GALNT11 HMGN1 RCN2 SRI RPS8 GLO1 PFKM IFIT1 ADAR SPARCL1 GSTA4 RPLP1 LRRN1 ACTG1 ALDOA MRPL3 MT1X TUBB2B CD99 ARL6IP1 DBI LDHB SOX4
PITPNB MT2A RAB31 RPLP0 LRIG1 RCN1 ZEB1 CNRIP1 PNMA2 ABAT RPL30 CETN2 KLRC1 EEF2 EEF1G TCF4 RPS3 RPL14 ARHGEF26-AS1 TOMM5 H2AZ1 PON2 SEZ6L SCN3A RPS20
NFIB SLC25A6 FHL1 APEX1 KHDRBS3 C3 PGAM1 SNAP91 NOTCH2NLA CHN1 RPL32 PHLDA1 SNHG1 ATP5F1C BASP1 DROSHA RPL15 SRP9 RRAGD RASD1 SOX8 PSMA6 PTPRZ1 CAPZA2 ODC1
NUDT11 RAB13 DCX PMP2 NARS1 BCHE AKR1C3 NBPF15 TMEM100 ATP5F1A ANKRD20A9P GPX3 RPN2 ARMCX1 TNS3 PNMA8A SNN RPL3 EEF1A1P9 ALDH2 EIF3E PPP1CC WASF3 PFN2 SCG3
EEF1D RPL23 PKIA RPL4 GNAS C11orf96 ARHGEF6 SLC25A3 RAP2A TTC3 GPM6A ANOS1 NDUFA12 PSMA4 ROBO1 MIR9-1HG CSRP2 MAML2 SDCBP HNRNPA1P10 RPL39 MARCKS RPL12 SEC11A ALDOC
FOXG1 PPA1 RPL13 SUMO2 NTRK2 EIF3CL RPS13 SERPINE2 EIF3L CSPG5 ANKRD6 H4C3 PCDHGA8 HTRA1 GYG1 EEF1B2 RPS2 NONO NIPSNAP2 KARS1 SHC3 PABPC3 ID4 SLC35F1 NELL2
RPL41 PEA15 BEX3 CRMP1 MYH10 RPL24 LAPTM4A GARS1 EEF1A1 MOAP1 RPS18 TSPAN13 RPL5 ATCAY VIM IFIT3 RPS7 BBOX1 SMOC1 RPS3A FXYD6 MTHFD2 NCOA4 TMEM263 RPS25
GRIA2 SLC1A3 MAGED1 CCT2 RPL7A TIMP4 MMADHC HMGB2 PIK3R1 PCDH17 PSMD14 HES6 WWTR1 GAPDH MTPN BEX1 RSL24D1 ETV1 NDUFAB1 TMSB15A ALDH9A1 RPL21 YTHDF1 LPL EIF3D
RPL8 SELENOK CAMLG RPL17 RPL9 RPSA RPL27 GMNN KCTD12 ETNPPL FABP7 SAMHD1 DECR1 CDIPT CEBPZ SPARC RPLP0P6 ATP1A2 AQP4 BAALC HEY1 RPL6 EDNRB PAM MEGF11
LRRC8A CCT3 RPL7 DYNLT1 VCAN SNRPG HLA-A RPL23A MIR9-2HG PDGFRA RPS21 NGRN SCRG1 CPE PABPC1 NME1 CLU SLC38A1 MT-ATP6 COPG2IT1 IGFBP7 NAE1 DDX1 NRCAM H3-3B
RBBP7 RPS4Y1 NACA ZNF423 EIF3H RPS17 PTN ADGRG1 SYBU BMP2 HIF1A LRP4

Down-regulated or lower (313):
KCNJ2, IFT80, CLDND1, TMEM144, MIGA1, SCHIP1, TMEM123, NKAIN2, ASPA, RPS16P5, CLDN11, SEPTIN7, DYNLL1, ADIPOR2, WDR47, PAIP2B, PHACTR3, ATP1B1, HEBP1, DYNC1LI2, AIF1L, ARRDC4, ATP5ME, SERINC1, MAL,
GOLGA7, SEMA4D, PEBP1, TPPP3, TMEM125, S100A8, SLC22A15, SLC12A2, FNTA, OAT, FIS1, SLC24A2, MTURN, FMNL2, PCDH9, MAFF, ARRDC2, TUBA1A, MEGF10, ZEB2, HHATL, SLC44A1, SORT1, DICER1, TUBA1B,
CFL2, MT-ND6, PEG3, NICOL1, LINC00844, ADM, DBNDD2, SEPTIN10, DNAJB1, PRDX1, PIP4K2A, SEPTIN4, EDIL3, CSRP1, TRIM59, ANKRD40, TJP1, SLC5A11, PTMA, DYNC1I1, NCOA7, STXBP3, MAP7, NIPAL3, APP,
RAB40B, TTLL7, FAM13C, EFHD1, CARNS1, KIF5B, SOX10, SPOCK3, PLAAT3, GTF2H2C, PXK, SLC31A2, LIMCH1, BACE1, SELENOW, ANKS1B, ELOVL1, MYLK, SH3GL3, YWHAQ, PRR18, CD9, HSP90AA1, POLR2I, LOC100506725,
TPPP, ST18, BTBD3, ITM2B, ATP8A1, PTP4A2, SCG5, ENOPH1, TTYH2, FAM177A1, AK5, GLDN, GPR37, DIP2B, PRKACB, PKP4, TBC1D12, STK39, NDRG1, FOXN2, GJA1, SOX2-OT, SPP1, SLAIN1, ZCCHC24,
RELN, STMN4, PPP1R14A, CNP, NEK7, REEP3, FEZ1, RHOU, EPB41L3, FTH1, PAQR8, RGS2, PLPP1, ARHGAP21, FOLH1, PLLP, PIK3C2B, MAP4, KIF13B, NDUFB8, ARLN, NT5DC1, TMEFF2, PREX1, DNAJB2,
TBCB, UBB, FAM171A1, ACSL1, FAM221A, TUBA1C, LAMP2, CALM2, GLTP, HSPA1A, JAM3, USP54, OPALIN, LANCL1, VPS4B, TMEFF1, UGT8, SELENOP, EVI2A, FNBP1, CDK17, BIN1, OMG, PLEKHB1, TF,
KIF5C, RGPD2, SCD, LPAR1, MT3, HHIP, ANLN, RNF13, MAP4K4, GNAI1, DNAJC6, NEAT1, SLC38A2, FGF1, TP53INP2, HEPACAM, HSPA1B, GOLGA8H, LARP6, CNTN2, ENPP4, GPRC5B, ANP32B, NRBP2, MRFAP1,
SILC1, PRNP, C1orf198, HSPA2, RNASE1, PPM1B, KCNH8, PTGDS, VAMP3, LOC100506966, PEX5L, GRM3, CNDP1, TRAK2, LRRC8D, SPOCK1, FAM107B, PLEKHH1, AMER2, CDKN1B, MBP, KLK6, ELOVL7, HBB, RAPGEF5,
DAAM2, ERMN, PLCL1, C1orf122, CXXC5, SECISBP2L, TCEAL7, FABP5, PRRG1, GABARAPL3, PRIMA1, PTPRD, ATG4C, KLHL2, MAP1B, ENPP2, RAPGEF4, EMC2, PLEKHA1, PLA2G4C, CA2, DHCR24, PMP22, SEMA4C, LITAF,
RCAN2, RGL1, CTNNA3, LAMP1, HIPK2, NPC1, S100B, WSB2, RAP1GDS1, TMCC3, COL4A5, EPS15, INPP1, MT-ND2, CAPN3, MAN2A2, RTN4, USP31, OSBPL1A, MARCKSL1, DYNC1I2, PTPRK, ABCA8, PAQR6, ABHD17B,
TMEM258, DDHD2, MAN2A1, APOLD1, CAMK2N1, ENDOD1, KIAA0930, SHTN1, FTH1P5, CERS2, MTUS1, SYPL1, NUAK1, PLP1, PLS3, HERPUD1, C21orf91, TRIM2, TMSB4X, SEC14L5, ZNF536, CPOX, APLP1, HBA1, MOBP,
MOG, MT-ND3, ERMP1, ANK3, COBL, DPYSL2, BMI1, GPM6B, APOD, RNF220, GCA, QDPR, CCP110

Gene set: oligodendroglioma DOID-3181 human GSE15824 sample 858
Study: GSE15824
